# CPC006 PL21 6H-chr 2797-80.0

Organism: Homo sapiens
Source: Enrichr library LINCS L1000 Chem Pert
Set type: genes differentially expressed after treatment with a drug or compound
Resource: https://clue.io/

Up-regulated or higher (119):
CAPRIN1 C2CD5 CCZ1 ELF5 IRS4 GNL2 VAPB CDH3 IL17RC CXCL9 PPP2R5B CAPN10 DDX28 CAT IL4R PPP1R26 CDHR1 AAK1 EMX1 NPAS1 DPT HNF4G BRINP2 EEF1D ATP6V1F
JPT2 COPZ2 CDK5R1 FBXW10B EIF4B MAIP1 SHB BABAM2 CCT6A MVB12B EIF1AX ERLIN1 ANP32A ANAPC5 AASS TAF1A PLSCR2 PLXND1 CDC14A RAD50 STX1A BEST2 RRP8 APEH DMAC2
ZNF783 DCTD ARHGEF3 DENND1C VWA7 IL13RA1 MPIG6B ASRGL1 SLC30A3 ADH5 ATP6V1E1 CCL25 ARPP19 GPD2 ANKRA2 AMIGO2 GYS1 NPRL3 SLC29A1 ABCC8 CCT8L2 RFC2 CUL9 CD33 C6orf62
UTP25 ODR4 TMEM97 KIRREL1 PKP3 TMEM230 SLC19A4P TBC1D1 KIF5C TPI1 SMC1A TRIB3 FBXO9 REG1CP ANGPT2 GSTM1 ESR1 FBXL12 CCR1 JUN GRID2 ARID4A FOXP3 RTF2 DNTTIP2
CDC14B SNCA APMAP B9D2 PIP4K2C ILK AK2 ATP8A1 PAGR1 WASHC3 CACNG4 AFP TRIM13 MFNG KXD1 CCNC CHML CCND2 NUDT21

Down-regulated or lower (66):
CAPG REEP4 ARHGEF17 RASGRP2 RMC1 PPP1R17 NRAS DOCK10 BBS7 HLA-DPA1 DNAJC2 CALM1 RGS10 CSF2RA LAMA2 MTERF3 COBLL1 SMNDC1 USP22 CPOX CCND3 CYP4F11 LHX1 ATP5MG XBP1
APBB2 ATG9A CNOT6 PSMB10 COPS8 KRT31 CENPC ATP8B2 CD320 B4GALT7 AMH CCNB1 NR3C1 MELK ARPC2 IMPG1 CREB3L1 BCLAF1 ALDOA ATP9A ADSS2 ZBTB3 DENND3 CD74 NTRK2
EAF2 ERGIC3 AKR1C3 COX5A ADGRE5 IKBKE INAVA CDK1 EML3 LPGAT1 GOSR1 HSPH1 SMARCC1 MTCL1 CMAS AOX1
